Set: CPC001 HA1E 24H-gr 32191 hydrochloride-10.0
Species: Homo sapiens
Database: Enrichr library LINCS L1000 Chem Pert
Set type: genes differentially expressed after treatment with a drug or compound
Resource: https://clue.io/

Up-regulated or higher (25):
ABHD5 ACO2 AOX1 APOF ARHGAP25 C3AR1 C6orf62 CALM1 CCHCR1 CRTC3 CRY2 DNAJB4 DTNA ERG FBXO9 FUBP1 HAVCR1 HDAC6 OGFRL1 PRKAR1A PTPN21 TBC1D1 TGM2 TOX4 ZNHIT2

Down-regulated or lower (46):
- ABCE1 (ATP binding cassette subfamily E member 1)
- ACO2 (aconitase 2)
- ADH5 (alcohol dehydrogenase 5 (class III), chi polypeptide)
- AKTIP (AKT interacting protein)
- ALDH6A1 (aldehyde dehydrogenase 6 family member A1)
- ANAPC5 (anaphase promoting complex subunit 5)
- AP3D1 (adaptor related protein complex 3 subunit delta 1)
- APC2 (APC regulator of Wnt signaling pathway 2)
- AQP1 (aquaporin 1 (Colton blood group))
- C6orf47 (chromosome 6 open reading frame 47)
- CADM4 (cell adhesion molecule 4)
- CD53 (CD53 molecule)
- CD55 (CD55 molecule (Cromer blood group))
- CDC14B (cell division cycle 14B)
- CDH4 (cadherin 4)
- CDK5RAP3 (CDK5 regulatory subunit associated protein 3)
- CIB2 (calcium and integrin binding family member 2)
- CLEC7A (C-type lectin domain containing 7A)
- CNTFR (ciliary neurotrophic factor receptor)
- COL8A1 (collagen type VIII alpha 1 chain)
- CPS1 (carbamoyl-phosphate synthase 1)
- CREBBP (CREB binding lysine acetyltransferase)
- DEFB1 (defensin beta 1)
- DHRS2 (dehydrogenase/reductase 2)
- DTX2 (deltex E3 ubiquitin ligase 2)
- EIF3M (eukaryotic translation initiation factor 3 subunit M)
- ELAVL4 (ELAV like RNA binding protein 4)
- EYA2 (EYA transcriptional coactivator and phosphatase 2)
- FAM53B (family with sequence similarity 53 member B)
- FOXG1 (forkhead box G1)
- FPR2 (formyl peptide receptor 2)
- GGCX (gamma-glutamyl carboxylase)
- GNB1L (G protein subunit beta 1 like)
- GRIP2 (glutamate receptor interacting protein 2)
- GRM1 (glutamate metabotropic receptor 1)
- KERA (keratocan)
- KIAA0509
- MPP3 (MAGUK p55 scaffold protein 3)
- NALF2 (NALCN channel auxiliary factor 2)
- PPIG (peptidylprolyl isomerase G)
- PTPRJ (protein tyrosine phosphatase receptor type J)
- RADX (RPA1 related single stranded DNA binding protein, X-linked)
- SMC4 (structural maintenance of chromosomes 4)
- SNHG20 (small nucleolar RNA host gene 20)
- TCF12 (transcription factor 12)
- ULK2 (unc-51 like autophagy activating kinase 2)
